Organism: Homo sapiens
Source: Enrichr library LINCS L1000 Chem Pert
Set type: genes differentially expressed after treatment with a drug or compound
Resource: https://clue.io/

Up-regulated or higher (62):
ERLIN1, EPOR, AKT1, KIF18B, PMPCA, MAIP1, HSD17B11, ATF1, CA14, CYP2W1, DTWD1, ZNF83, FLJ42627, ASRGL1, RAP1GAP, JUN, ITM2B, UNC93B1, NR2F6, ITGB3, CRTC3, CAPRIN1, SLC27A3, GRID2, SNCA,
PNLIPRP2, RBM15B, ST3GAL6, PMP22, CCL19, CDH3, KIF15, CRY2, CASP1, RAD50, CROCC, CDHR1, ASMTL, CDKN2D, CD4, CPD, WASHC3, ADH5, ANP32A, C2CD5, PLCE1, DYNC2LI1, NPBWR2, GHR, ATP2B1,
GTF2H3, RARB, CEP76, ADCY2, PTK2B, ZWINT, CASP10, CCNC, CHML, DRD2, DCAF10, PRY

Down-regulated or lower (18):
STAT5B, ACKR1, CRISP3, TMEM242, OXCT1, KEAP1, DDX27, CAPRIN1, AGRN, ANKRA2, BABAM2, CLUL1, FRZB, TRIB1, EML3, C6orf62, PEX11A, RAI14

Gene set: CPC003 PC3 24H-nonoxynol-9-10.0
